Gene set: CPC013 HT29 6H-BRD-K11663430-10.0
Species: Homo sapiens
Database: Enrichr library LINCS L1000 Chem Pert
Set type: genes differentially expressed after treatment with a drug or compound
Resource: https://clue.io/

Up-regulated or higher (84):
CCNA1 BMP10 TJP1 HLA-C TAF7L SDHAF3 C1orf35 MAP3K4 PROS1 DGCR8 FRMPD1 DENR MELK STK10 CREBL2 CA14 CPN2 GNAQ CALM1 CEP85 C1QL1 SLC14A2 KIT ADAR FBXO24
PLXNA1 AKAP10 FZD7 TEF USP22 CCNA2 IKBKB ACAA2 ACSF2 CUL4B APOOL ANKRD10 ZNF451 NPHP4 GAP43 CLDN15 APBA1 ALDH7A1 KYAT3 DMWD ASCL1 BIRC2 ADD2 CTBP1 ATF4
ALDH18A1 DNAH3 ADAM20 EPOR GADD45A ARHGAP33 GABBR1 ESRRA PLS1 CCDC144A CD3E CYP51A1 CD200 FERMT2 HSPH1 APOE IMP4 CAPN9 ANKRA2 LAMA3 ALAS1 DNASE1L3 PHGDH ISOC1 ATXN2L
DST ARPP19 FAM182B EMG1 CLU CMA1 COPB2 BAX ARIH1

Down-regulated or lower (42):
- ABHD2 (abhydrolase domain containing 2, acylglycerol lipase)
- ADM (adrenomedullin)
- ALDH3A1 (aldehyde dehydrogenase 3 family member A1)
- ASGR1 (asialoglycoprotein receptor 1)
- ATP6V0C (ATPase H+ transporting V0 subunit c)
- BBS7 (Bardet-Biedl syndrome 7)
- BECN1 (beclin 1)
- CEP57 (centrosomal protein 57)
- CISD1 (CDGSH iron sulfur domain 1)
- CLDN7 (claudin 7)
- COG2 (component of oligomeric golgi complex 2)
- CSPG5 (chondroitin sulfate proteoglycan 5)
- CUL9 (cullin 9)
- DAXX (death domain associated protein)
- DMAC2L (distal membrane arm assembly component 2 like)
- DNM2 (dynamin 2)
- FBXO28 (F-box protein 28)
- GLRX2 (glutaredoxin 2)
- HUS1 (HUS1 checkpoint clamp component)
- IL6ST (interleukin 6 cytokine family signal transducer)
- KCNJ12 (potassium inwardly rectifying channel subfamily J member 12)
- LILRB3 (leukocyte immunoglobulin like receptor B3)
- MAU2 (MAU2 sister chromatid cohesion factor)
- MVB12B (multivesicular body subunit 12B)
- NOS3 (nitric oxide synthase 3)
- NPM1 (nucleophosmin 1)
- NUSAP1 (nucleolar and spindle associated protein 1)
- OR7C1 (olfactory receptor family 7 subfamily C member 1)
- PRR15L (proline rich 15 like)
- RAP2C (RAP2C, member of RAS oncogene family)
- RINT1 (RAD50 interactor 1)
- SH3BP5 (SH3 domain binding protein 5)
- SIGLEC8 (sialic acid binding Ig like lectin 8)
- SMNDC1 (survival motor neuron domain containing 1)
- SPICE1 (spindle and centriole associated protein 1)
- SPTAN1 (spectrin alpha, non-erythrocytic 1)
- STAT5B (signal transducer and activator of transcription 5B)
- TRIB1 (tribbles pseudokinase 1)
- TRIO (trio Rho guanine nucleotide exchange factor)
- TUBB6 (tubulin beta 6 class V)
- ZNF10 (zinc finger protein 10)
- ZNF232 (zinc finger protein 232)
